# Idoxuridine_HepG2/C3A

Organism: Homo sapiens
Source: Harmonizome dataset Tahoe Therapeutics Tahoe 100M Perturbation Atlas
Set type: drug perturbation
Association: gene-drug perturbation associations by differential expression of gene following drug perturbation
Measurement: gene expression by RNA-seq

Idoxuridine perturbation in HepG2/C3A cell line (Tahoe Therapeutics)

Increased expression (100):
SERPINE1, ERRFI1, ENO1, FN1, AKAP12, SPTBN1, APOB, DSPP, PLOD2, TF, FNDC3B, GPC3, EIF3A, ACSL4, ELL2, SLC38A2, PEG3, LDHA, AFDN, RERE, SDC4, PTTG1IP, KDM3A, EHBP1, RALGAPA2,
RBM39, ATP1B1, TPT1, P4HA1, SORL1, MYH9, DDIT4, ZMYND8, HSP90B1, HSP90AB1, NPM1, TRIO, PABPC1, TM4SF1, VPS54, MACF1, SCD, RPL4, CTNNA1, DST, UBC, DSCAM, HSPA5, PCBP2, STAU1,
NAP1L1, SESTD1, AHNAK, TFPI, KIF5B, DOCK4, CFB, FRMD5, PGK1, JMJD1C, SAMD4A, IGF1R, CCL20, PUM2, FMNL2, CANX, SOD2, GPAM, ASPH, APLP2, EIF4A2, KTN1, EIF4G2, ERO1A, MAN1A1,
TRIM26, RPL26, PSME4, PLEKHA1, CPE, DOCK5, DCBLD2, H1-0, EML4, IGF2BP2, SLC38A1, FBF1, ITPR2, RPL3, UBR4, SFTPA2, TMEM123, TBL1XR1, WDR45B, TBC1D8, ARFGEF3, FLNB, DLC1, TM9SF3, PTBP3

Decreased expression (100):
- IGF2 (insulin like growth factor 2)
- SERPINA1 (serpin family A member 1)
- IGFBP1 (insulin like growth factor binding protein 1)
- C3 (complement C3)
- TIMP1 (TIMP metallopeptidase inhibitor 1)
- MT2A (metallothionein 2A)
- INTS6 (integrator complex subunit 6)
- EGR1 (early growth response 1)
- TNFSF14 (TNF superfamily member 14)
- PDLIM5 (PDZ and LIM domain 5)
- HSP90AA1 (heat shock protein 90 alpha family class A member 1)
- PHLDA1 (pleckstrin homology like domain family A member 1)
- RPL28 (ribosomal protein L28)
- RPS15 (ribosomal protein S15)
- RPL35A (ribosomal protein L35a)
- GAPDH (glyceraldehyde-3-phosphate dehydrogenase)
- FOXP1 (forkhead box P1)
- SERPINA3 (serpin family A member 3)
- RPLP1 (ribosomal protein lateral stalk subunit P1)
- GOLGB1 (golgin B1)
- APOA2 (apolipoprotein A2)
- TMSB10 (thymosin beta 10)
- ATF7IP2 (activating transcription factor 7 interacting protein 2)
- CEP290 (centrosomal protein 290)
- LRP5 (LDL receptor related protein 5)
- TAPBP (TAP binding protein)
- RASAL2 (RAS protein activator like 2)
- FOSB (FosB proto-oncogene, AP-1 transcription factor subunit)
- CPED1 (cadherin like and PC-esterase domain containing 1)
- TBCA (tubulin folding cofactor A)
- RPL36 (ribosomal protein L36)
- CNNM4 (cyclin and CBS domain divalent metal cation transport mediator 4)
- CAPNS1 (calpain small subunit 1)
- IL32 (interleukin 32)
- ADARB1 (adenosine deaminase RNA specific B1)
- SUMF1 (sulfatase modifying factor 1)
- SKIL (SKI like proto-oncogene)
- CTNNAL1 (catenin alpha like 1)
- SPARC (secreted protein acidic and cysteine rich)
- LGALS3BP (galectin 3 binding protein)
- RNF44 (ring finger protein 44)
- ADNP (activity dependent neuroprotector homeobox)
- RPS23 (ribosomal protein S23)
- RSU1 (Ras suppressor protein 1)
- RNASEH2A (ribonuclease H2 subunit A)
- NHSL1 (NHS like 1)
- ATP5F1E (ATP synthase F1 subunit epsilon)
- CSGALNACT2 (chondroitin sulfate N-acetylgalactosaminyltransferase 2)
- RPL36AL (ribosomal protein L36a like)
- NABP1 (nucleic acid binding protein 1)
- ERN1 (endoplasmic reticulum to nucleus signaling 1)
- ENKUR (enkurin, TRPC channel interacting protein)
- RPL35 (ribosomal protein L35)
- RPL17-C18orf32 (RPL17-C18orf32 readthrough)
- DYNLRB1 (dynein light chain roadblock-type 1)
- TLE4 (TLE family member 4, transcriptional corepressor)
- TOB2 (transducer of ERBB2, 2)
- MAP1LC3B (microtubule associated protein 1 light chain 3 beta)
- SLC30A6 (solute carrier family 30 member 6)
- NUCB2 (nucleobindin 2)
- IFI6 (interferon alpha inducible protein 6)
- RPS6KA5 (ribosomal protein S6 kinase A5)
- ADAM32 (ADAM metallopeptidase domain 32)
- ZFP36L1 (ZFP36 like 1 zinc finger CCCH-type)
- MPP2 (MAGUK p55 scaffold protein 2)
- BRD2 (bromodomain containing 2)
- AKR1C1 (aldo-keto reductase family 1 member C1)
- CD74 (CD74 molecule)
- KIF2A (kinesin family member 2A)
- HELZ2 (helicase with zinc finger 2)
- DPY30 (dpy-30 histone methyltransferase complex regulatory subunit)
- HSPB1 (heat shock protein family B (small) member 1)
- FKTN (fukutin)
- MIPOL1 (mirror-image polydactyly 1)
- BBS9 (Bardet-Biedl syndrome 9)
- LUC7L3 (LUC7 like 3 pre-mRNA splicing factor)
- GMDS (GDP-mannose 4,6-dehydratase)
- EPHA2 (EPH receptor A2)
- SETD1B (SET domain containing 1B, histone lysine methyltransferase)
- C6orf62 (chromosome 6 open reading frame 62)
- BCAR1 (BCAR1 scaffold protein, Cas family member)
- WBP2 (WW domain binding protein 2)
- P4HB (prolyl 4-hydroxylase subunit beta)
- UBAP1 (ubiquitin associated protein 1)
- NHERF1 (NHERF family PDZ scaffold protein 1)
- ID1 (inhibitor of DNA binding 1)
- GPATCH2L (G-patch domain containing 2 like)
- TOMM7 (translocase of outer mitochondrial membrane 7)
- NHEJ1 (non-homologous end joining factor 1)
- STXBP4 (syntaxin binding protein 4)
- S100A1 (S100 calcium binding protein A1)
- TRIP11 (thyroid hormone receptor interactor 11)
- SHISA5 (shisa family member 5)
- FOXQ1 (forkhead box Q1)
- RPS19 (ribosomal protein S19)
- EEIG1 (estrogen-induced osteoclastogenesis regulator 1)
- CST3 (cystatin C)
- CDKL1 (cyclin dependent kinase like 1)
- LENG8 (leukocyte receptor cluster member 8)
- EFHD2 (EF-hand domain family member D2)
